Set: A549 AC480 10UM 24H
Species: Homo sapiens
Database: Enrichr library Sciplex Drug Perturbation Signatures 2025
Set type: genes differentially expressed after treatment with a drug or compound
Resource: https://jaspar.elixir.no/

Up-regulated or higher (500):
AARS1, ABTB3, ACACA, ACAP2, ACLY, ACSL3, ACSS2, ACTN4, ACTR2, ACYP2, ADAM10, ADAR, ADD1, AFF1, AFF4, AGFG1, AGO4, AGPAT2, AHNAK2, AKAP10, AKAP13, AKR1C2, ALDH1A1, ALDH1A2, ALDH3B1,
ALS2, ANKRD11, ANKRD28, ANXA13, AP1M2, AP3B1, AREG, ARHGAP21, ARL15, ARMH3, ARPC2, ASAP1, ATIC, ATP9A, ATXN10, ATXN2, BABAM2, BCAT2, BCOR, BLVRB, BMPR2, BRCA1, BRWD1, BTBD7, BTRC,
C1RL, CA12, CAAP1, CADM2, CALD1, CAMK1D, CAMK2D, CARHSP1, CARMIL1, CCDC12, CD99L2, CDC42SE2, CDK13, CEACAM1, CEACAM6, CELF1, CEMIP2, CEP112, CERS6, CHKA, CHORDC1, CLCN5, CLIP1, CLIP4, CLMN,
CLTC, CLTCL1, CLU, CMTM8, CNIH1, CNTLN, CNTNAP3, COL27A1, COPA, COX4I1, CST3, CTPS2, CTTNBP2NL, CUEDC1, CXXC1, CYB5B, CYBA, CYTH3, DAPK2, DCAF7, DCDC2, DCLRE1C, DCP1A, DDI2, DENND1A,
DGLUCY, DHCR7, DIAPH1, DIS3L, DNAAF9, DNAH14, DNM1, DOCK10, DOCK7, DPYSL2, DTNB, DYNC1H1, DYRK1A, ECH1, EDA, EGFL7, EIF4G3, ELF3, ELOVL6, EMP2, ENOSF1, EPB41, EPN2, ERC1, ERN1,
ETAA1, EVI5, EXOC2, EXOC5, EXOC6, EXOC6B, FADS2, FAM13B, FANCA, FAR1, FASN, FAU, FBXL20, FBXO11, FBXO17, FBXW7, FCGRT, FDFT1, FDPS, FEZ2, FGD4, FLVCR1, FMNL2, FNBP4, FSTL3,
FTL, GAB2, GALM, GAPDH, GAPVD1, GCLM, GIPC1, GLCE, GLIS3, GOLGA4, GOLPH3, GPC6, GPR39, GPRC5B, GRIN2B, GRTP1, GSE1, GTF3C1, H1-10, HABP4, HAVCR1, HEBP1, HECW1, HELZ, HEXA,
HKDC1, HMGCR, HMGCS1, HNRNPR, HSD17B12, HSPB1, IDH1, IGF2BP1, IMMP2L, INPP4B, INSIG1, INTS8, INVS, IPO9, ITPRIPL2, JAK1, KAT6B, KCTD9, KIAA0232, KIAA0319, KIAA0319L, KLHL5, KMT2C, KRT18, KRT19,
KRT7, KRT8, KRT81, KYAT1, LARGE1, LARP1, LARS2, LASP1, LDLR, LDLRAD4, LIMS1, LLGL2, LMBR1, LPCAT3, LPIN1, LPIN2, LRMDA, LSM14A, LTAP1, LTBR, LUC7L3, LYN, MAML2, MANBA, MAP1B,
MAP2K6, MAP7, MAPK6, MARCHF6, MAVS, MBTD1, MCM9, MCU, MDFIC, MED27, MEGF9, MEIS2, MELTF, MGAT5, MGST1, MICU1, MLEC, MLPH, MLXIP, MON2, MRTFA, MSMO1, MTDH, MUSK, MVD,
MYH9, MYO1E, MYO5C, MYO9A, MYOF, NAA25, NAV3, NEK8, NF1, NIN, NINL, NLGN4Y, NMNAT2, NOL10, NOP53, NPEPPS, NR5A2, NR6A1, NRCAM, NSMCE2, NT5C2, NUCKS1, NUDT5, NUP98, OSBPL11,
OSBPL1A, OSBPL9, PACSIN2, PAFAH1B2, PAIP1, PANK3, PAPPA, PARD3, PAWR, PCCA, PCDHB16, PCED1B, PCM1, PDE8B, PDGFD, PDLIM1, PDXK, PDZD8, PERP, PFKFB3, PFKP, PHF12, PHF14, PHF20, PHKB,
PIGU, PIK3C2A, PITPNB, PKD1L2, PLAAT3, PLCE1, PLCH1, PLP2, PLPP2, PLS3, PNKD, PNPLA3, POLE, PPHLN1, PPM1B, PPM1H, PPP6R2, PPP6R3, PPTC7, PRDX5, PRELID1, PRG2, PRXL2A, PSME4, PTMS,
PTPRJ, PTPRM, QARS1, QSER1, R3HDM2, RAB3B, RAB8A, RABAC1, RABEP1, RAD23B, RAD51B, RAP1GAP, RAPGEF2, RAPH1, RBCK1, RBM20, RBM39, RBM47, RFX7, RHEB, RHOBTB3, RHOQ, RNF213, RNF220, ROCK2,
RPH3AL, RPL10A, RPL13A, RPL23A, RPL28, RPL3, RPL35A, RPL37A, RPLP1, RPS16, RPS19, RPS3, RPSA, RTN4RL2, S100A4, SAMD4B, SBNO1, SCAP, SCARB1, SCD, SDC1, SDHC, SDK2, SEL1L, SEL1L3,
SELENOI, SENP6, SEPTIN11, SERGEF, SERPINB1, SET, SETD2, SETD5, SFSWAP, SFTPA2, SFXN1, SGCD, SHANK2, SHLD1, SIK3, SKAP2, SLC15A4, SLC17A5, SLC25A1, SLC25A16, SLC2A6, SLC35F3, SLC38A7, SLC38A9, SLC45A4,
SLC7A5, SMARCA4, SMIM14, SMYD3, SNF8, SOS1, SPG21, SPOP, SPTBN1, SQLE, SQSTM1, SREBF1, SREBF2, SRGAP1, SRPK2, SSH2, ST3GAL3, STK39, STX8, STXBP5, SUSD6, SVIL, SWAP70, SYNE2, SYT17,
TAOK3, TBC1D1, TBC1D4, TCP11L1, TGFB1, THSD4, THSD7A, TIMP2, TKT, TM9SF2, TMEM135, TMEM156, TMOD3, TMPRSS4, TNS3, TOP2B, TP63, TRA2A, TRAK1, TRIB3, TRIO, TRPM7, TSC22D1, TTC28, TTC3,
TTC39C, TTC7B, TUBA1C, TUT7, TXN2, TXNRD1, UBAP1, UBE2E1, UBE2G1, UBE2Z, UBE3A, UBL4A, UBTF, UBXN2A, UCP2, UEVLD, UNC13B, USP14, USP32, USP34, USP48, USP53, USP9X, USP9Y, UVRAG,
VDAC2, VEZT, VPS35, VWA8, WAPL, WASHC4, WASHC5, WDHD1, WDPCP, WNK1, XYLB, YBX3, YTHDF1, ZBTB1, ZBTB20, ZBTB38, ZEB1, ZFP64, ZFYVE16, ZNF142, ZNF248, ZNF277, ZNF566, ZNF652, ZNF710

Down-regulated or lower (500):
AAK1, AATF, ABCC1, ABCC3, ABI1, ACBD6, ACOX1, ACTG1, ACTR3, ADAMTS10, ADGRG6, AGAP1, AGR2, AHI1, AK1, AKR1B10, AKR1C3, ALCAM, ALDH3A1, ANKIB1, ANKRD44, ANKS1A, ANTXR1, APP, APPBP2,
AQR, ARF4, ARHGAP1, ARHGAP18, ARHGAP26, ARHGEF28, ARID1B, ARID4B, ARIH1, ARTN, ASH1L, ASPH, ATE1, ATP1B1, ATP2B1, ATP5F1E, BAIAP2L1, BASP1, BAZ1B, BCAS3, BCL2L1, BDP1, BICC1, BICD1, BIRC6,
BMPR1A, BMPR1B, BOP1, BRWD3, BSG, BZW2, CACNA1D, CACNA2D1, CALR, CALU, CAMSAP2, CANX, CAPRIN1, CARNMT1, CASK, CCDC88A, CCND1, CD44, CD46, CDC42BPB, CDKL5, CENPK, CENPV, CGGBP1, CHD1,
CHD6, CHST11, CKAP4, CLASP1, CLDN2, CLPTM1, CLSTN1, CMIP, CMTM4, CNTN1, CP, CPLX2, CPNE8, CRIM1, CSE1L, CSNK1A1, CST1, CSTPP1, CYP24A1, DAPK1, DCBLD2, DDX5, DDX52, DENND1B, DENND5B,
DGKD, DIP2B, DLG5, DMWD, DNAJC10, DNAJC5, DOCK5, DPP8, DPY19L1, DSPP, DST, DTL, EBF1, EFNA5, EFTUD2, EGLN1, EHBP1, EIF2AK3, EIF2S2, EIF3K, EIF4G2, EIF5AL1, ELMO1, EML4, ENO1,
EPAS1, EPRS1, EPS8L2, ERC2, ERCC6L2, ERRFI1, ESF1, ESYT2, ETF1, EVA1C, EXOG, EXT1, EZR, FAF2, FAM107B, FAM133B, FAM177A1, FARSB, FAT1, FBXW8, FCGBP, FGA, FGB, FGD6, FHL2,
FN1, FNDC3A, FNDC3B, FOSL1, FOXA2, FOXP1, FRMD3, FSTL4, G3BP2, GALNT15, GBE1, GDI2, GLG1, GMCL1, GMDS, GPATCH8, GPCPD1, GPRC5A, GRAMD1A, GRAMD1B, GRB2, GRK5, GTF3C4, HACD3, HDAC8,
HEATR5A, HECTD4, HERC2, HGSNAT, HIF1A, HIPK2, HIPK3, HP1BP3, HS2ST1, HSP90AB1, HSP90B1, HSPA9, IARS1, IER3, IFT52, IGFBP3, IGFBP4, IKBIP, IMMT, INF2, IQGAP1, IQGAP2, ITGA3, ITGB1, JADE3,
JDP2, JMJD1C, JUP, KANSL1, KCTD20, KHDC4, KIAA1958, KIF14, KIF4A, KLF13, KMT2E, KPNA6, KRR1, KYNU, LAMC1, LDHA, LGR4, LIMD1, LIN52, LMAN2, LMNA, LPGAT1, LPP, LRBA, LRIF1,
LRPPRC, LSM5, MACF1, MAML3, MAN2A1, MAN2C1, MAP3K2, MAP3K4, MAP4, MAP4K4, MAST2, MBNL1, MCFD2, MCM4, MCM8, MDM2, MED13L, MEGF8, METAP2, METTL16, MKI67, MORC4, MORF4L2, MPRIP, MRE11,
MRPL13, MTHFD1L, MTUS1, MUC5AC, MUC5B, MYADM, NAA50, NAAA, NAMPT, NAP1L4, NARS2, NCAPD2, NCAPD3, NCEH1, NCOR1, NCOR2, NEDD4, NEDD8, NEMF, NFAT5, NFE2L2, NFIA, NFIB, NOSTRIN, NPAS2,
NPLOC4, NQO1, NR4A2, NRG1, NRIP1, NRP1, NT5C3A, NTRK3, NUMB, NUP88, NVL, NXPE3, OSBP, OSBPL3, P4HB, PABPC1, PARP4, PCBP2, PCDH9, PCSK5, PDCD11, PDCD4, PDE10A, PDE3A, PDE4B,
PDE4D, PDIA6, PDLIM5, PER2, PHB1, PHC3, PICALM, PITPNA, PKD1, PKM, PKN1, PLCXD3, PLD5, PLEKHG2, PLPP1, PM20D1, PMEPA1, PNISR, POLR2A, POTEF, PPIB, PPP3CA, PPP4R1, PRAG1, PRC1,
PRIM2, PRKDC, PRPF3, PRPF40A, PSD3, PSMD12, PSMD8, PTBP2, PTGES2, PTGES3, PTGR1, PTGS2, PTP4A1, PTPRG, PTPRK, RAB10, RAB1A, RABEP2, RAD21, RAP1B, RBFOX2, RBM25, RBM41, RBM6, REEP3,
REPS1, RGS17, RHOA, RHPN2, RPAP2, RPL18, RPL26, RPL27A, RPL37, RPL6, RPL9, RPN1, RPS17, RPS4X, RPS5, RPS7, RSL1D1, SBF2, SCAI, SEC23A, SEC23IP, SEC24B, SEMA3C, SEPTIN6, SEPTIN9,
SERINC1, SERINC3, SFMBT2, SH2D4A, SIN3A, SINHCAF, SIPA1L3, SLC12A2, SLC20A2, SLC23A1, SLC25A2, SLC25A21, SLC25A37, SLC36A4, SLC38A10, SLC38A2, SLC39A11, SLC7A1, SLC7A11, SLC7A7, SLPI, SLTM, SMAD3, SMC1A, SMC4,
SMG5, SMG6, SMOC1, SMURF2, SND1, SNRPB, SNTB2, SNX4, SPATS2, SPECC1, SPICE1, SPRED1, SRSF4, ST6GAL2, STAT3, STIP1, SUGP2, SYAP1, SYNE1, SYT1, TACC1, TACC2, TATDN1, TAX1BP1, TBC1D2B,
TBC1D8, TBCA, TBL1X, TC2N, TCF12, TCF25, TCF7L2, TENT2, TESC, TFPI2, TGM2, TGOLN2, THADA, THRAP3, TIAM2, TMED10, TMEM245, TMEM41B, TMEM87A, TMTC2, TNFRSF1A, TNFSF15, TNKS, TNPO3, TNRC18,
TOB1, TOMM70, TOP2A, TOPBP1, TOR1AIP2, TPM4, TPT1, TPX2, TRAPPC12, TRAPPC9, TRIM28, TRIM56, TRIP12, TTC27, TTC7A, TTF1, TUBA1B, TUBB, TUBB4B, TUBGCP4, TUBGCP5, UBE2K, UBE3C, UBR3, UCK2,
UGDH, UGGT1, USP15, USP37, VASP, VCAN, VDAC1, VIM, VMP1, VPS8, WDR43, WDR62, WDR73, WWC1, YWHAG, YWHAQ, YY1AP1, ZCCHC7, ZFHX3, ZNF146, ZNF518A, ZNF562, ZNF721, ZSWIM6, ZXDC
